Organism: Homo sapiens
Source: Enrichr library Gene Perturbations from GEO
Set type: genes differentially expressed after knockdown, knockout, mutation or overexpression of the named gene
Resource: http://www.ncbi.nlm.nih.gov/geo/

Up-regulated or higher (372):
AARS1, ABHD3, ACAD11, AGAP6, ALDH1A1, ALDH2, ANXA1, AP2S1, ARGLU1, ARPC2, ARPC3, ASNS, ATF4, ATIC, ATP5F1A, ATP5ME, ATP5MG, ATP5PB, ATP6V0B, ATP6V1A, ATP6V1E1, AURKAIP1, AVPI1, BAIAP2L2, BAX,
BLZF1, BRAT1, C1QBP, CAPN1, CCDC106, CCDC14, CCNA1, CCND1, CCNI, CCT2, CCT8, CD151, CD24, CD81, CDC20, CDC26, CDC37, CDC42EP4, CDH2, CDK10, CDK11A, CDK5RAP3, CEACAM1, CEBPB, CERT1,
CIB1, CIRBP, CISD1, CKS1B, CLDN16, CLDN7, CNDP2, COQ5, COX4I1, COXFA4, CSNK1G2, CSNK2B, CSTF2, CUEDC1, DAD1, DARS1, DAZAP2, DCTN2, DDIT4, DDX1, DDX39A, DERA, DKK1, DLX5, DNAJA1,
DNAJB11, DNAJC8, DNAJC9, DNASE2, DSG2, DUSP19, DYNLL1, E4F1, EBNA1BP2, ECH1, EEF2, EFHD1, EIF2B4, EIF3D, EIF3E, EIF3F, EIF3G, EIF4G2, EMD, EMP1, ENC1, ENO1, EPAS1, EPCAM, EPRS1,
ERAP2, ERP29, FAF2, FAM50A, FGFBP1, FNBP4, FOXC1, FOXQ1, GAPDH, GARRE1, GDF15, GGA1, GHITM, GPX4, GSTK1, GSTP1, GTF2E2, H3-3A, H3P6, HARS2, HDAC1, HES4, HEXB, HGS, HINT1,
HMGN1, HNRNPA2B1, HNRNPAB, HNRNPD, HNRNPK, HNRNPR, HSP90B1, IDH1, IL18, ILF2, IMP3, IMP4, IP6K2, ISCU, ITFG2, ITM2B, JMJD8, JTB, JUND, KIFC1, KPNB1, KRT19, KRTCAP2, LAMTOR5, LAPTM4B,
LDHA, LDHB, LMO4, LOC728554, LSM1, LSM7, MALSU1, MAPKAPK3, MAT2A, MCM6, MCM7, MDH1, MDH2, MECOM, MED6, METTL3, MFAP5, MFGE8, MGME1, MMS19, MRGBP, MRPL36, MTCH1, MYC, MYL12A,
MYL12B, MYL6, MZF1, NAPRT, NCOA4, NCSTN, NDFIP2, NDUFB5, NDUFB8, NDUFS3, NDUFS5, NDUFS7, NMU, NOL11, NOL12, NOP53, NPM3, NSMCE4A, NT5C, NUCB1, NUP37, OAZ1, OXLD1, P3H2, P4HB,
PABPN1, PAFAH1B3, PAXX, PCBP1, PCNP, PDCD6, PHGDH, PHLDA1, PHPT1, PIK3R2, PIPSL, PLAAT3, PLEKHF1, PLOD3, PLSCR3, PNISR, PNN, PNP, POC1A, POLE3, POLR1D, POLR2F, POMP, PPIC, PPP1R14B,
PPP1R15A, PRKAG1, PSAT1, PSMA6, PSMB4, PSMB6, PSMB7, PSMC3, PSMD4, PTBP1, PTGES2, PTOV1, PTTG1, PTTG1IP, PUF60, PUM3, QARS, RAB40C, RAB8A, RANBP1, RASSF7, RBM22, RBM5, RNASET2, RNF181,
RPL10A, RPL11, RPL13AP20, RPL13AP3, RPL15, RPL18A, RPL19, RPL22, RPL32, RPL4, RPL5, RPL8, RPL9, RPN1, RPP21, RPS15, RPS16, RPS17, RPS18, RPS26, RPS26P11, RPS4X, RPSA, RUSC1, RUSF1,
RXFP1, SAAL1, SAE1, SCAMP3, SCARNA9, SCGB2A1, SDHB, SEM1, SEPTIN9, SERTAD2, SFT2D1, SH3GLB2, SHMT2, SLC16A5, SLC16A6, SLC33A2, SLC39A1, SLC3A2, SLC75A1, SLC7A1, SLC7A5, SNORA10, SNORA70, SNORD13, SNORD31,
SNORD68, SNRPA1, SNRPF, SNX3, SOWAHC, SPCS1, SPON1, SPOUT1, SPP1, SPSB3, SRRM2, SRSF2, SRSF4, SRSF5, SRSF9, SSU72, STRA13, SUMF2, TAP1, TBCA, TENM3, THEM6, THOC3, THOC7, TIMP2,
TJAP1, TM4SF1, TMED10P1, TMED3, TMED9, TMEM147, TMEM179B, TMEM181, TMEM203, TMEM59, TMEM87A, TMSB10, TNFRSF12A, TOMM40, TOMM7, TPI1, TRIP6, TRPT1, TSPO, TUBA1B, TUBB, TUG1, TXNDC12, TXNDC17, TXNDC5,
TYK2, UBE2M, UBXN1, ULK1, UNC50, UQCRFS1, UQCRQ, UTP4, VDAC3, VPS35, VPS51, WDR54, YIPF3, YJU2B, YWHAB, YWHAH, YWHAZ, ZC3HC1, ZDHHC6, ZIC2, ZMYND19, ZNF486

Down-regulated or lower (228):
TM9SF4, IMPDH2, TCEA1, FARSB, CKAP4, LAMA5, FBLN2, ZFAND5, SUN2, LAMA3, RACK1, STAT2, TACSTD2, VAMP8, CLCN7, VLDLR, SLC25A5, FAAP100, TNPO2, TFRC, MIF, RPS11, LILRB3, AMY1C, EIF4B,
LRRC74BNL, GARS1, RPL6, NOTCH1, XPNPEP3, EPHA1, FAT1, SNAR-A1, HMGCR, RPS29, SLIRP, RPS12, COPB1, ACTB, LASP1, SSR4, EPHA2, TNFRSF11B, IARS2, RPS13, SND1, NDUFB3, AFG3L2, TXLNA, NKTR,
ATP6V0A1, SCD, STIP1, AHCY, MT1A, LONP1, COL18A1, TNFRSF21, LGALS3BP, TMEM256, PRICKLE1, DNMT1, RPL30, DDT, RPS24, DDX18, MAN1B1, SGSM2, VCP, NME1, PPM1F, RCN2, FJX1, FAU, RAB17,
PRDX1, DAG1, PSAP, RRBP1, HKDC1, SLC2A8, MYH10, RPL35, RPL38, RPL18, SEC61A1, LAMB1, RPL27A, PCLAF, CYBA, NDUFB2, PSME1, LOC729603, RPS14, ATP1A1, TUBA1C, ZNF69, ATP5PO, IFITM3, RPL39,
ORC6, COL4A1, PABPC1, COX7A2, AHNAK, CTSB, PSMB5, BCAP31, ADCY3, SGSH, MT1X, FAM107B, AHCYL1, MYH9, NRCAM, TGFBR3, UBB, RETSAT, TNS3, WASHC5, SLC1A3, COX6A1, RPL37A, CLSTN1, CEMIP,
IRAK1, ITPR3, DYNC1H1, SPINT2, EFR3A, EZR, RPS3, APP, ADAMTS9, AGRN, RPL26, SLC52A2, RPL12, CCR6, MUC1, TMEM17, BOP1, CBX6, RPS6, RHPN2, EIF3L, OCIAD1, ALDH1A3, MOK, RN7SL1,
KCNH6, MMP7, CDH1, SCARB1, VCAN, PNPT1, TGM2, RPS25, POLR2H, ABCA1, EIF4H, LGALS1, SNAPC4, H2AZ1, INTS1, WDR6, RPS2, MCM4, ACTG1, FASN, DCBLD2, RPL27, AGO2, UBA52, ZDHHC8,
NDUFB11, LAMC2, SOD1, HAS3, MYOF, IFITM2, PABPC4, COX5B, LAIR1, TMSB4X, EEF1G, COL4A2, NDUFA1, YWHAQ, ROMO1, ATP5F1B, EIF4A1, RPS10, SLPI, RPS21, NME1-NME2, CAP1, PIEZO1, PSMB1, LDLR,
DDX51, LAMC1, TCAF1, RPS27A, SLC12A9, IGF2BP2, ROCK2, FAM177A1, MUC16, TMEM258, LSM2, ESYT1, CDAN1, MT2A, FTL, DEGS1, ITGA2, RPL31, PARK7, CEBPD, RPS19, ZNF430, COX8A, CYB5B, H4C3,
S100A6, GCN1, KHDRBS1

Set: MIR30A KD human GSE16569 sample 2697
Study: GSE16569
